Organism: Homo sapiens
Source: Harmonizome dataset LINCS L1000 CMAP CRISPR Knockout Consensus Signatures
Set type: gene perturbation
Association: gene-gene associations by differential expression of gene A following perturbation of gene B
Measurement: gene expression by L1000 assay

Increased expression (250):
DNAJA3, ATP6V1D, BANK1, DKK1, ALCAM, TIMM22, SLC26A3, MT1E, HBB, MT1G, SLC16A1, CNN3, COMMD8, VCAM1, MYBL1, CHEK2, GGH, FABP1, NEDD9, ADIRF, TSPAN6, MYBPC1, NFATC3, RAB29, MT1H,
MT1F, ALOX15B, AK4, TXNDC9, TIMM9, EIF2S3, CDKN3, CEACAM1, PUF60, UXT, NPC2, HLA-DOB, RRAS2, BEX1, SLC26A2, IL33, DMAC2L, GALNT10, CDC20, TSPAN7, SYT11, SRGN, UCHL1, SULT1C2, DCXR,
LYVE1, ZNHIT3, DARS1, FKBP1B, ERGIC2, MAD2L1, SACS, ACTR10, PCK1, BCL2A1, AQP1, TMEM14A, LAIR2, TGFBR2, HMGCS2, SCRG1, DIRAS3, COMMD10, CCNA1, ENPP2, LBH, RGS4, LY75, MGST3, MAT2B,
KLRB1, TMEM106B, UGT2B15, TMEM50B, ANO10, CRABP1, RPA3, MECOM, BDH2, TMT1A, CXCL13, GPRC5B, MRPL19, MT1HL1, FAM162A, GSTO1, SLC4A4, FABP4, DCBLD2, LSM5, DUSP11, C1orf54, ECI2, SPARCL1, SIGLEC15,
RDH11, MSMO1, DLGAP5, OSTM1, RNASE1, IFT25, EMX2, STK17A, ANXA5, PLA1A, TMEM126B, SSR3, DCPH1, PLA2G2A, OXSM, CAV1, LYRM4, F2RL1, PFDN5, FABP7, PLOD2, GSTA1, LGR5, GPR171, AKR1C3,
ARMCX6, S1PR1, TMEM100, CD200, MAB21L2, ANXA3, PTGIS, ID2, PITX3, CHI3L1, LGALS3, APOBEC3G, LIPT1, NMT2, LMO3, GLUD1, PNMA2, TARP, LSM1, TMSB15A, CA2, NDUFB1, PPA2, COX7B, ADAM19,
NAB1, PLPBP, IL17RB, RAB22A, SNRPG, CSF2RB, ATG5, LANCL1, LRRC17, FOXG1, RAD54B, HINT1, HPGD, CHMP2B, PBLD, TP53TG1, TSPAN8, TMX1, GPX2, HIGD1A, PKIA, CKS2, PPP2R5C, CDH17, AGA,
GALNT1, VRK1, ABCA8, H2AC8, DNASE1L3, ADH5, EFEMP1, CGRRF1, NUP37, HTATIP2, ATP6V1H, DOK5, CDC42, ABCC4, CCL18, MRPS33, SERPINB9, MS4A1, P2RY14, MT1X, NDUFB3, DDT, PHLDA1, NSL1, GZMB,
GSPT2, CADM1, TPST2, ASF1A, ATP10D, EIF2S1, CCR7, RCN2, ZNF200, ERAP2, GSTT2, H2AC6, RPL36, BBX, SLIRP, NFU1, CKS1B, LIMS1, GPR18, MAN2A1, NDUFB5, SNX7, AOX1, HNMT, FASTKD2,
C7, POLE2, NDUFB2, NXT2, SLC17A3, METTL18, CFI, CCL4, PEX3, PTGER4, ALPL, SOAT1, ARL6IP1, SERPINE2, RUFY3, TPD52, RRS1, GOLGA7, HILPDA, RFK, CTSS, ASH2L, ARL4A, ZNF124, RDH14

Decreased expression (249):
SSBP2, MAP7, S100A8, S100A9, AEBP1, CRABP2, LCN2, YBX3, S100A7, AQP3, SERPINF1, DSP, KRT19, MX1, CFB, STC1, IGLL1, KRT15, PDZK1IP1, OSR2, PERP, ZDHHC11, TLK2, ECM1, TACSTD2,
NID2, CXCL1, NVL, SIK1, MZB1, COL16A1, NELL2, GNAS, CHAC1, GREM1, TPPP3, PIEZO1, PLXNC1, SPINT1, CD14, INHBA, FBLN2, ETS2, MAP3K5, CKAP4, RPS4Y1, PLXNB2, RHOBTB3, STXBP2, MXRA5,
PMP22, TFPI2, GAS1, AGR2, CRISP3, NPEPL1, COL4A5, KYNU, KRT6A, KRT13, RGCC, DEGS1, ATF3, PLK2, PDZRN3, RBPMS, CCDC86, LYPD3, TMEM45A, KLK11, IRAK3, AGAP1, JMJD6, PLAT, TGFA,
KRT16, OAS3, NID1, GPRC5A, FLRT3, SERPING1, MLPH, PBX3, TYMP, KRT6B, MARCHF6, NREP, CRISPLD2, PDGFRA, ADCY1, LIMCH1, IRF7, EDNRA, PDGFRL, XPO7, STK26, MMP11, PLBD1, NXN, TACC2,
SERPINA1, QPCT, TLN1, SDHA, KIAA0930, COL15A1, PSCA, SCGB2A2, S100P, FCGR2A, ASPN, SLC7A7, BEX4, TFAP2C, COPS7A, JUP, SPRR3, TFF1, IRAK1, MGLL, RAB25, C3orf52, KCNS3, VCAN, SVIL,
RAP2C, USP3, PRSS8, CLCA2, PTPRD, PPP1R15A, HDLBP, LAMB1, CTSK, COL6A3, INAVA, PAK1, PHLDA2, RNH1, SNCA, CDK2AP1, KRT5, MAZ, EIF6, TOX3, RCBTB2, POU2AF1, C5AR1, OLFML2A, IFT122,
ARID1A, IFIT1, POLR2E, HLA-DPA1, CTSZ, COL9A2, DUSP10, SLC7A5, PLXND1, ITM2A, MICAL1, A2M, NAPA, ZEB1, G6PD, GABRE, AZGP1, CYTH2, AP3D1, PPL, DCN, TPSAB1, KRT14, MTRR, MLLT3,
CD37, SDHAP1, IL1RN, RSRC2, GDI1, EPB41L3, TSPAN4, LGALS9, HLA-C, COL6A2, PGGHG, HAMP, KRT18, COL7A1, VNN1, CHST1, INSM1, DACH1, KAZN, AMDHD2, PITX1, IDH3B, MAST4, EHF, MLXIP,
CYB5R2, RETREG1, COL4A6, TPM4, AUTS2, EFHD2, TRIM29, MSLN, MMP7, SLC43A3, ALOX5, NKX3-1, MMP3, HK2, ORAI3, APBA2, S100A11, KIF5B, KRT7, ALDH3B1, RET, CSNK1E, FARP1, IER5, CLEC11A,
LRRC15, REPS2, LAT2, MBOAT7, STRN4, SLC24A3, WDR26, BAHCC1, TLE2, S100A14, BSG, HSPA2, PABPC4, PRPF8, FCGR2B, LAMA2, GALNT14, LGALS3BP, THBS4, HLA-DQA1, MACROH2A1, SCARB1, METRN, RAB26

Set: MSI2
musashi RNA-binding protein 2. This gene encodes a protein containing two conserved tandem RNA recognition motifs. Similar proteins in other species function as RNA-binding proteins and play central roles in posttranscriptional gene regulation. Two transcript variants encoding distinct isoforms have been identified for this gene. [provided by RefSeq, Jul 2008] (NCBI Entrez Gene Database, 124540)
Link: https://ncbi.nlm.nih.gov/gene/124540
